Organism: Mus musculus
Source: Enrichr library SysMyo Muscle Gene Sets
Set type: genes differentially expressed in disease samples or models against controls
Resource: http://sys-myo.rhcloud.com/

Up-regulated or higher (168):
2200002D01Rik, 2310043L19Rik, 4930447F24Rik, A930003A15Rik, Aamdc, Abhd1, Ablim3, Acp6, Acsl6, Actn2, Actn3, Acyp2, Adamtsl5, Adss1, Afap1l1, Aldh3b1, Ankrd2, Apobec2, Art1, Atf4, Atp1b1, Baiap2l1, Bod1, Bop1, Cacna1s,
Casq1, Cav3, Cavin4, Ccdc162, Cdc34, Chac1, Chi3l1, Chst13, Ciao2b, Cilp, Col1a1, Coq9, Cox6a2, Cox7a1, Cox8b, Cryab, Ctsd, Ctsw, Ctxn3, Cyb5r1, Dclk1, Dgkz, Dhcr7, Dhrs7c, Dhx32,
Dio2, Dus2, Dusp3, Ebp, Eda2r, Egln3, Ehbp1l1, Eif2b4, Eno3, F2, Fam167a, Fbxw7, Fgfbp1, Fgfrl1, Fitm2, Fst, Fstl3, Fxyd6, G0s2, Grtp1, H2bc4, Hagh, Hbegf, Hras, Hspb2,
Hspb7, Htr2b, Ighm, Irx3, Itgb1bp2, Klf5, Klhl30, Klhl40, Lmod2, Marchf11, Mast2, Mb, Mboat2, Mcrip2, Mef2c, Mettl22, Mfsd2a, Mgll, Mllt11, Mmp15, Mpi, Mss51, Mttp, Mustn1, Mxd1,
Myh7, Myhas, Myl2, Myl4, Mylk4, Myot, Myoz2, Ndrg4, Ndufs8, Neu2, Nfe2l1, Nrap, Ntn4, Nudt8, Nupr1, Pacsin3, Pald1, Parp3, Pcbd1, Pde2a, Pfkm, Pgam2, Pgap4, Plaat3, Pmepa1,
Porcn, Prkag3, Psmc3, Pstpip1, Ptrh1, Rab40b, Rap1gap2, Rbfox1, Rdh5, Reep1, Rrad, Saysd1, Scrib, Scx, Sgca, Sh3bgr, Shisa4, Slc2a6, Smim5, Spink4, Sprr2k, Stk17b, Stom, Tbx15, Tcap,
Tceal7, Tgfb3, Tmem160, Tmem205, Tmem62, Tmod1, Tnc, Tpm3, Tspan7, Ttc9, Tubb6, Ube2g2, Unc45b, Uqcr10, Usp2, Zap70, Zdhhc14, Zdhhc16

Gene set: MGS1089 Murine C2C12 myotube 96h diff v 0h diff GSE16992
Study: GSE16992
